# Ginkgolide-A

Organism: Homo sapiens
Source: Enrichr library LINCS L1000 Chem Pert Consensus Sigs
Set type: genes differentially expressed after treatment with a drug or compound
Resource: https://maayanlab.cloud/sigcom-lincs/#/Download

Up-regulated or higher (249):
HMG20B, TAGLN, CNIH1, NR4A2, AQP1, KRT7, SNRPB, PTGER3, MKKS, CHGA, SMAD7, MID1IP1, CDS2, SCNN1A, MS4A3, ACAA1, TSPAN5, ABCA8, TENT5A, SCG3, PANK2, CTSC, ENPEP, PRDX2, AGTPBP1,
NR1H2, FCGR2A, CPD, UVRAG, LRP2, E2F2, CDC20, LGR4, GNAS, TPBG, TAC1, EIF5B, KBTBD11, MTDH, PCK1, MSLN, OSR2, TMEM131, MECOM, CUL3, BPTF, GRB14, SMPDL3A, CTNNAL1, ROBO1,
AMIGO2, BAG5, TMX4, CA3, MPPED2, DST, S100P, C1QA, FZD6, ARHGEF3, OPN3, LAMP5, TNS3, ARHGAP6, GOLM1, XPNPEP2, CLEC11A, TAB2, ESRRG, PIGK, SNX7, NDNF, ID2, RSF1, LIPT1,
TMEM176B, SMURF1, TYMS, HSPA6, SMTN, VPS28, AKR1C3, SYT1, INSR, CYTL1, ASS1, PTGIS, THSD7A, LRRC49, GRIK2, ADGRF5, SALL1, SLC35A3, AKR1C2, DCPH1, NEFM, SULT1C2, TLE4, ENPP2, TCF21,
ASPA, GRIA2, C1QB, AP5M1, OXTR, AREG, FBXO5, TGFB1, CRABP1, PRNP, SELENOP, MGLL, PNPLA6, TFPI2, NUP85, NRGN, FBP1, CALB1, SLPI, FBXL12, CDC42EP3, MAGEA6, ID3, ZMPSTE24, SLC39A4,
EGR3, CADPS2, PDZK1, OSBPL1A, MAGED1, VPS4B, DDX10, CLNS1A, SQLE, UCP2, CXCL14, CA2, SLC16A4, RASSF2, FBXW7, TFPI, SNAP25, GATM, CRYBG1, SEZ6L2, TRPM4, LY6E, IL1R1, PBX1, PUF60,
UMOD, BRD4, GATA2, SFRP1, CPM, ANO1, PLTP, CREB3L2, AOC1, LRRFIP1, CHGB, STXBP2, TOP2B, ANXA3, SFTPC, PGAM1, TMED5, GPR37, CLIC5, BOP1, MYT1L, PCNA, TCIM, PIK3C2B, PDGFC,
CNOT4, CTNNA2, PAK1, GSTM3, IMPA2, ANK2, RIDA, CYC1, NR2F2, BTBD3, NEFH, SLC12A1, PPP1R13B, BMP2, PLCB4, TMEM135, HOXA10, PELI2, ADGRL2, IDH3B, PLCL1, RCOR1, FOXG1, PTH2R, ALDOB,
CDA, RGS5, DUSP7, CACNB2, SERPINA1, LGALS3BP, SEL1L, AQP4, OLFML3, NPTN, TXNDC9, MATN2, COL4A5, SLC30A1, CLINT1, TMEM176A, PPARG, PPA2, ANKRD11, TNNT1, AFF1, HGF, GM2A, ZNF516, TIMM9,
AOPEP, CTSV, ACSL1, RERGL, AKR1C1, CARM1, FRMD4B, LMBRD1, ACAT1, LAMA3, GRK5, SMC1A, GULP1, FLRT3, COL4A6, ID1, HPGD, LRRC17, TBX2, ZDHHC7, EDN3, TOR1A, ITPRID2, PLCB1

Down-regulated or lower (246):
LOXL2, COG2, PEG10, IGFBP1, CDK14, FST, VNN2, ALDH5A1, CTSK, ITK, CREBL2, HTRA1, CHI3L1, FABP7, LYZ, CCDC86, DCT, TRIM16, DEPP1, SCUBE2, GFPT2, LOX, IKBKE, KRT5, SKAP1,
APOL1, ABLIM1, SPARC, STX3, MTERF3, ZIC1, ALOX5AP, GZMB, PHC1, SLC25A37, MMP3, ATP8B1, KDM5D, DIPK1A, HSPA8, LCK, CD99, SCD5, SORBS2, RASGRP1, CD9, NNMT, PIP, FADS3, PI3,
TPST2, ITPR3, GATA3, COL8A2, GZMK, CLCN3, JCHAIN, TRAPPC3, PDE4DIP, GGA1, ATP11B, TRAF5, SOD2, VAV3, KLF6, SLC1A3, RARRES2, BTG1, TARBP1, CD1C, EIF1AY, CCL20, FCMR, PEA15, BIRC3,
P4HA1, NOTCH2NLA, TCEAL9, CCN5, TRIB2, HNRNPL, CRYAB, PRUNE2, IGFBP3, PDE4B, GNMT, FTH1, IRF7, FASN, PTGES, RBM8A, CD3G, VPREB3, PMP22, CASP8, SAT1, YBX3, QPCT, DDIT4, CXCL8,
RGCC, NVL, CD52, DAB2, USP18, S100A7, RSAD2, AZGP1, MEAF6, IFI6, ELOVL5, DUSP10, ATP10A, AHNAK, KLRB1, GZMA, KRT23, TLR4, SLC7A5, ADA, BCL11A, IRS2, NBPF10, DCN, SNU13,
PDE9A, RRAS2, TNFAIP2, PTPRCAP, PROM1, TMEM158, CSGALNACT1, RPS4Y1, SERPINB9, CSTA, AKAP12, NAV2, EHF, SAMHD1, ELF3, CD3E, TCF7, CXADR, AIM2, EIF5A, IPO13, COL10A1, CD2, APOBEC3G, FKBP11,
PDAP1, ENO2, RGS1, CD59, TSPO, STT3A, C3, MYCL, SPINK2, BHLHE41, CYBB, NRN1, SLAMF7, MYBL1, DDX3Y, WSB1, OSBPL3, CASP2, PLA2G4A, TMC5, TMEM63A, REG1A, AFP, KANK1, CD3D,
ITGB1, CLU, PHLDA2, APOC1, EIF2S3, FCGBP, SELL, TTC17, PGGHG, SAA4, TF, KDM7A, MAMLD1, LEF1, HMGCS1, IL7R, TCL1A, SOX10, S100A9, LTB, HLA-DOB, EMP1, HLA-B, PRPS1, PRF1,
LRP4, CXCL1, CHST15, SERPINI1, LPAR6, NKX3-1, STEAP1, PDIA3, CTSS, VNN1, ATF3, MXRA7, KLK10, NUSAP1, IL2RB, RNASE6, NUPR1, ZNF395, RUNX1, RBBP5, CD83, UROD, PACSIN2, SOX9, TUBB6,
DEGS1, MMP7, PTPRM, LCN2, LRRC15, AHSG, SHTN1, JOSD1, TUBB2A, CCR5, ZMIZ2, MAGOH, MS4A1, CLDN4, ADM, NUTF2, TXNIP, PRPF19, CTNNB1, NAMPT, KLRK1
